# LJP006 HEPG2 24H-XMD11-85H-10

Organism: Homo sapiens
Source: Enrichr library LINCS L1000 Chem Pert
Set type: genes differentially expressed after treatment with a drug or compound
Resource: https://clue.io/

Up-regulated or higher (48):
ALCAM, DHCR7, SLC16A7, SC5D, ATP6V1D, ENO2, SGCB, HMGCR, SCPEP1, TMEM97, AKR1C1, MSMO1, CD8A, PDZK1, TRIB3, CALM1, PCBP2, ARHGAP29, CLU, SCD, KRT15, CXCR4, HMGCS1, NRN1, CHI3L1,
NQO1, FGFR1, MX1, SQLE, FDFT1, CD9, KDM5A, NSDHL, EFNB2, ACAT2, NKX3-1, TUBB2B, KLHL21, DKK3, AKR1C2, NRCAM, IDI1, FASN, TM7SF2, CYP51A1, ALDOC, DHCR24, ELOVL6

Down-regulated or lower (24):
ANXA3, BCHE, CD34, COL1A1, COL3A1, COL5A1, CPM, CXCL8, EMP1, GFPT2, ID1, KLF4, OLR1, PAPSS2, PLAC8, POSTN, PRDX4, RND3, SATB1, SERPINE1, SERPINF1, SLC39A8, TGFBI, THBS2
